Organism: Mus musculus
Source: Enrichr library RNAseq Automatic GEO Signatures Mouse
Set type: genes differentially expressed between conditions of a GEO RNA-seq study

Up-regulated or higher (249):
Cdk1, Ghr, Nek2, Il13ra1, Cks1b, Dnajc9, Xrcc2, Pdk4, Pakap, Gk, Wnt6, Spon2, Ephx1, Rai14, Pak3, Gprc6a, H2ax, Gli2, Prps2, Tk1, Adamtsl3, Fmod, Palld, Kif2c, Rnase4,
Plekhh2, Megf6, Dtna, Tead1, Col11a1, Camk4, Egfr, Fst, Ccnd2, Prr5l, Sdk2, Psrc1, Aldh3a1, Pclaf, BC021891, Cyp4v3, Vgll3, Nfkb1, Tigar, Kng2, Sgms1, Spdl1, Melk, Nuf2, Clca3a1,
Pimreg, Ccn2, Ppp1ccb, Cd300ld5, Inka2, Lpar6, Slco1a5, Agfg2, Efnb2, Ska1, Klhl29, Ston2, Gas1, Tek, Arhgap22, Cdc45, Hmgb2, Rtn4ip1, Nsdhl, Acat2, Esco2, Afap1l1, Racgap1, Svil, Defb1,
Fgf1, Depdc7, Dzip1l, Tnc, Bcam, Aurka, Prss23, Mmd, Col14a1, Dll1, Cdca3, Mgat3, Sptssb, Diaph3, Arhgap18, Rad54l, Kifc1, Eepd1, Socs3, Cdc25b, Tns3, Cldn8, Dapl1, Apaf1, Pbk,
Mob3b, Kif20a, Cpe, Asf1b, Kcne5, Aldh1a7, Pcnx1, Nedd4l, B3gnt5, Lxn, Entrep1, Ccnb2, Dclk1, Arsi, Birc5, Cenpq, Lipg, Fam107b, Wls, Oxr1, Cacna1c, Vav3, Pawr, Kpna2rt, Tspan4,
Nr3c2, Rnd3, Itgb8, Scnn1g, Vgll1, Rab32, Amer1, Pten, Galnt18, Phactr2, Degs1, Clec2d, Ctnnal1, Nkx3-1, Il6st, Zfp697, Syde1, Pdgfc, Fam13c, Dlc1, Gstm2, Ccn1, Gclc, Fras1, Adamts19,
Crim1, Vsnl1, Stum, Ntn1, Pdgfa, Ajuba, Ptprz1, Sesn1, Prkci, Specc1, Mybl2, Msrb3, Lurap1l, Upk3a, Ect2, Depp1, Steap4, Abcb1b, Hmgn3, Smoc2, Acsl5, Msmo1, Zfp365, Emp2, Tamm41,
Pcdh7, Sgk3, Ntf3, Mycn, Epha1, Lats2, Dst, Fhl2, Klhl38, Mad2l1, Gmnn, Plagl1, Clpx, Ston1, Slc35f1, Tacc3, Nr2e3, Amotl2, 1810010H24Rik, Fzd10, Map4k3, Zfp781b, Zfp185, Rrm2, Trp53inp1,
Polk, Rasa3, Ccnf, Ube2c, Exo1, Csf1, Tmpo, Syde2, Serpinb10, Klf15, Aurkb, Anln, Tns2, Tgfb3, Bst1, Pttg1, Emp1, Trp73, Dsc3, Dlgap5, Mcm10, Unc13c, Efcab11, Gm13237, Sostdc1,
Nrg1, Oat, Rab38, Cavin1, Tagln, Ccnb1, Icam1, Fgfbp1, Synpo2, Pxdc1, Sack1d, Dync1i1, Npr3, Ccna2, Eme1, Cenph, BC030867, Filip1l, Ncapg, Plk4, Pls3, Ccng1, Ca13, Mlf1

Down-regulated or lower (250):
Crip1, Sncaip, Fkbp10, Trim62, Enpp3, Rims3, Ankrd65, Sox13, Fam89a, Cacna1b, Rs1, P2rx1, Dok5, Slc5a3, Prap1, Lratd1, Shc4, Nckap5l, Mgp, Fzd9, Cck, Zfp467, Edar, Lgr5, Tril,
Tmem40, Cited4, Ctsf, Igsf8, Egflam, Smox, Duoxa1, Ncald, Fgf20, Tmem100, Ankrd33b, Phactr1, Ano1, Snx22, Apobec2, Otog, Arrb1, Chst2, Cavin2, Spon1, Fam181b, Sgsm3, Stk32b, Prkcq, Dgkz,
Kctd14, Adamts16, Nipal4, Ddc, Cyria, Mrc2, Slc39a4, Npnt, Ccdc13, Pkdcc, Has2, Prkca, Adam15, Astn2, Col9a1, Pde9a, Id2, Chadl, Lmod2, Gdf5, Chn2, BB019430, Tmeff2, Tcn2, Synj2,
Crym, Rtn1, Wnk2, Extl1, Adam11, Gad1, Tgfb1, Sorbs1, Apoa4, Dock5, Sez6l, Dok7, Pde3a, Acss1, Exoc3l2, Mpped1, Sppl2b, Ak1, Cspg4, Bhlhe41, S100a16, Bmper, Aqp5, Arhgef28, Olfml3,
Irx6, Bkgd, Ror2, Ror1, Cyp2j6, Col9a2, Ptger1, Plppr1, Mgll, Mmp16, Shf, Dusp4, Cgnl1, Scx, Aif1l, Mlph, Rbbp8nl, Sh2b2, Slc26a9, Ren1, Cxxc5, Abtb2, Gdpd5, S100a1, Sox15, Pmepa1,
Scn4b, Adcy5, Lzts1, Ehd4, Heg1, Plekhb1, Ddit4, Prex1, Serpina9, Rhoj, Gsap, Kcnn4, Itga4, Sox8, Chrm1, Psd4, Fut8, Prom2, Ggt5, Pla2g7, Ndrg2, Srgap3, Sorcs2, Fam20a, Cacna2d3,
Nlgn3, Tbx2, Serpine2, Nr4a1, Nfasc, Adamts12, Hey1, Crip2, Col2a1, Cxcr4, Etnk2, Tpd52l1, Cntn2, Tecpr1, Erbb3, Rhoc, Rcor2, Cadm4, Rasal1, Pdlim3, Nrxn2, Ceacam1, Tenm4, Calml3, Kcnj11,
Sel1l3, Sack1c, Epha5, Trpv6, St6galnac6, Nfe2, Tmem132b, Lrfn2, Itga9, Tenm3, Grk3, Dcdc2a, Cotl1, Plod1, Zscan10, Ptk2b, Noxo1, Cldn10, Fgd5, Sobp, Ppfibp2, Lrp4, Gfra1, S100b, Trib1,
Bambi, Epb41l1, Plet1, Alkal2, Col8a2, Has3, Tmem154, Rflna, Cpz, Atp2a3, Abhd2, Opcml, Wfdc18, Ncmap, Sema7a, Tcp11l2, Ttyh2, Tmc6, Sema6a, Tspan1, Dyrk3, Wipi1, Abcg1, Lmcd1, Rhpn2,
Agr2, Fxyd3, Arpc1b, Sox10, Ush1c, Elk3, Pak6, Sema4a, Maob, Il19, St6galnac4, Ttr, Adss1, Ralgapa2, Otol1, Rlbp1, NAT6, Nrg2, Adamts6, Myrfl, Fads6, Dap, Slc16a7, Stk39

Gene set: Buds Submandibular Gland Blebbistatin GSE137928 1
Study: GSE137928
